# CAY10650

Organism: Homo sapiens
Source: Harmonizome dataset DeepCoverMOA Drug Mechanisms of Action
Set type: drug perturbation
Association: gene-small molecule associations by differential expression of gene following small molecule perturbation
Measurement: protein expression by mass spectrometry

High expression (99):
- DIPK1B (divergent protein kinase domain 1B)
- TIGD1 (tigger transposable element derived 1)
- ZNF428 (zinc finger protein 428)
- ECI1 (enoyl-CoA delta isomerase 1)
- RWDD1 (RWD domain containing 1)
- PTMA (prothymosin alpha)
- BSDC1 (BSD domain containing 1)
- CLNS1A (chloride nucleotide-sensitive channel 1A)
- TSR2 (TSR2 ribosome maturation factor)
- RCN2 (reticulocalbin 2)
- MTUS2 (microtubule associated scaffold protein 2)
- FDXACB1 (ferredoxin-fold anticodon binding domain containing 1)
- PTMS (parathymosin)
- MT-ND5 (mitochondrially encoded NADH dehydrogenase 5)
- ZYG11B (zyg-11 family member B, cell cycle regulator)
- IFITM3 (interferon induced transmembrane protein 3)
- PPP1R2B (PPP1R2 family member B)
- ANP32A (acidic nuclear phosphoprotein 32 family member A)
- CHCHD4 (coiled-coil-helix-coiled-coil-helix domain containing 4)
- DEGS1 (delta 4-desaturase, sphingolipid 1)
- GPRC5A (G protein-coupled receptor class C group 5 member A)
- SULF2 (sulfatase 2)
- IER5L (immediate early response 5 like)
- RFX2 (regulatory factor X2)
- PAIP2 (poly(A) binding protein interacting protein 2)
- CCDC97 (coiled-coil domain containing 97)
- MAN2C1 (mannosidase alpha class 2C member 1)
- RNF146 (ring finger protein 146)
- TNNC2 (troponin C2, fast skeletal type)
- PTBP2 (polypyrimidine tract binding protein 2)
- CR2 (complement C3d receptor 2)
- B3GALNT2 (beta-1,3-N-acetylgalactosaminyltransferase 2)
- FGFR2 (fibroblast growth factor receptor 2)
- SET (SET nuclear proto-oncogene)
- IFFO2 (intermediate filament family orphan 2)
- CALM2 (calmodulin 2)
- ZNF597 (zinc finger protein 597)
- SPIDR (scaffold protein involved in DNA repair)
- ZNF600 (zinc finger protein 600)
- B3GALNT1 (beta-1,3-N-acetylgalactosaminyltransferase 1 (Globoside blood group))
- LARP6 (La ribonucleoprotein 6, translational regulator)
- UBE2H (ubiquitin conjugating enzyme E2 H)
- UBE2R2 (ubiquitin conjugating enzyme E2 R2)
- GALNT13 (polypeptide N-acetylgalactosaminyltransferase 13)
- FCHSD2 (FCH and double SH3 domains 2)
- METTL22 (methyltransferase 22, Kin17 lysine)
- GNAZ (G protein subunit alpha z)
- RPL37A (ribosomal protein L37a)
- FKBP14 (FKBP prolyl isomerase 14)
- DMAC2 (distal membrane arm assembly component 2)
- AAGAB (alpha and gamma adaptin binding protein)
- SUFU (SUFU negative regulator of hedgehog signaling)
- POLR3H (RNA polymerase III subunit H)
- ZNHIT1 (zinc finger HIT-type containing 1)
- RUFY3 (RUN and FYVE domain containing 3)
- NASP (nuclear autoantigenic sperm protein)
- FUT8 (fucosyltransferase 8)
- STK40 (serine/threonine kinase 40)
- CDC34 (cell division cycle 34, ubiquitin conjugating enzyme)
- TTC38 (tetratricopeptide repeat domain 38)
- PEX1 (peroxisomal biogenesis factor 1)
- ARL2BP (ARF like GTPase 2 binding protein)
- SYAP1 (synapse associated protein 1)
- TMTC2 (transmembrane O-mannosyltransferase targeting cadherins 2)
- YPEL5 (yippee like 5)
- VWA1 (von Willebrand factor A domain containing 1)
- TTLL4 (tubulin tyrosine ligase like 4)
- VHL (von Hippel-Lindau tumor suppressor)
- UNC119 (unc-119 lipid binding chaperone)
- CSNK2B (casein kinase 2 beta)
- CCT6B (chaperonin containing TCP1 subunit 6B)
- NPM3 (nucleophosmin/nucleoplasmin 3)
- SINHCAF (SIN3-HDAC complex associated factor)
- ANKRD54 (ankyrin repeat domain 54)
- CDC25B (cell division cycle 25B)
- FAM107B (family with sequence similarity 107 member B)
- CSRNP2 (cysteine and serine rich nuclear protein 2)
- TLL2 (tolloid like 2)
- HOMEZ (homeobox and leucine zipper encoding)
- SLC23A2 (solute carrier family 23 member 2)
- RAB30 (RAB30, member RAS oncogene family)
- NAP1L1 (nucleosome assembly protein 1 like 1)
- LYRM1 (LYR motif containing 1)
- RBM41 (RNA binding motif protein 41)
- CENPM (centromere protein M)
- HTT (huntingtin)
- ZBTB2 (zinc finger and BTB domain containing 2)
- ARHGEF28 (Rho guanine nucleotide exchange factor 28)
- GRAMD2B (GRAM domain containing 2B)
- KDELR1 (KDEL endoplasmic reticulum protein retention receptor 1)
- ZNF721 (zinc finger protein 721)
- KCTD17 (potassium channel tetramerization domain containing 17)
- FZD1 (frizzled class receptor 1)
- PACRGL (parkin coregulated like)
- NFKBIA (NFKB inhibitor alpha)
- GTF3C6 (general transcription factor IIIC subunit 6)
- HLA-E (major histocompatibility complex, class I, E)
- ATP13A2 (ATPase cation transporting 13A2)
- CRAMP1 (cramped chromatin regulator 1)

Low expression (100):
- NR1D2 (nuclear receptor subfamily 1 group D member 2)
- PTPRB (protein tyrosine phosphatase receptor type B)
- TENM2 (teneurin transmembrane protein 2)
- CCDC158 (coiled-coil domain containing 158)
- DES (desmin)
- ZNF385B (zinc finger protein 385B)
- HSPG2 (heparan sulfate proteoglycan 2)
- RAB26 (RAB26, member RAS oncogene family)
- PRRX2 (paired related homeobox 2)
- ZC3HAV1 (zinc finger CCCH-type containing, antiviral 1)
- BTBD7 (BTB domain containing 7)
- MYH7B (myosin heavy chain 7B)
- BID (BH3 interacting domain death agonist)
- EPS8L1 (EPS8 signaling adaptor L1)
- ARSG (arylsulfatase G)
- TYK2 (tyrosine kinase 2)
- TOB1 (transducer of ERBB2, 1)
- ENO1 (enolase 1)
- TNFRSF21 (TNF receptor superfamily member 21)
- GEM (GTP binding protein overexpressed in skeletal muscle)
- CETN1 (centrin 1)
- DOCK3 (dedicator of cytokinesis 3)
- ENTR1 (endosome associated trafficking regulator 1)
- FAT3 (FAT atypical cadherin 3)
- ZNF496 (zinc finger protein 496)
- CD63 (CD63 molecule)
- AURKAIP1 (aurora kinase A interacting protein 1)
- BLOC1S2 (biogenesis of lysosomal organelles complex 1 subunit 2)
- PREX1 (phosphatidylinositol-3,4,5-trisphosphate dependent Rac exchange factor 1)
- OTC (ornithine transcarbamylase)
- CETN2 (centrin 2)
- SZT2 (SZT2 subunit of KICSTOR complex)
- GGT7 (gamma-glutamyltransferase 7)
- KMT5C (lysine methyltransferase 5C)
- TAFAZZIN (tafazzin, phospholipid-lysophospholipid transacylase)
- MKS1 (MKS transition zone complex subunit 1)
- ZDHHC2 (zDHHC palmitoyltransferase 2)
- DUS4L (dihydrouridine synthase 4 like)
- SHC4 (SHC adaptor protein 4)
- ZNF808 (zinc finger protein 808)
- DDX60L (DExD/H-box 60 like)
- NENF (neudesin neurotrophic factor)
- ZNF639 (zinc finger protein 639)
- CPAP (centrosome assembly and centriole elongation protein)
- ZSCAN26 (zinc finger and SCAN domain containing 26)
- TSPAN3 (tetraspanin 3)
- ARHGAP44 (Rho GTPase activating protein 44)
- SS18L1 (SS18L1 subunit of BAF chromatin remodeling complex)
- IER3IP1 (immediate early response 3 interacting protein 1)
- DMGDH (dimethylglycine dehydrogenase)
- MED29 (mediator complex subunit 29)
- BORCS5 (BLOC-1 related complex subunit 5)
- HSBP1 (heat shock factor binding protein 1)
- DDAH2 (DDAH family member 2, ADMA-independent)
- TIMM8A (translocase of inner mitochondrial membrane 8A)
- SDR16C5 (short chain dehydrogenase/reductase family 16C member 5)
- CDA (cytidine deaminase)
- CBR3 (carbonyl reductase 3)
- USP46 (ubiquitin specific peptidase 46)
- SGTB (small glutamine rich tetratricopeptide repeat co-chaperone beta)
- ALDH1L2 (aldehyde dehydrogenase 1 family member L2)
- JRK (Jrk helix-turn-helix protein)
- COMMD10 (COMM domain containing 10)
- PTK6 (protein tyrosine kinase 6)
- FGFR1OP2 (FGFR1 oncogene partner 2)
- SDCCAG8 (SHH signaling and ciliogenesis regulator SDCCAG8)
- UNC5B (unc-5 netrin receptor B)
- SPSB3 (splA/ryanodine receptor domain and SOCS box containing 3)
- GAS2L1 (growth arrest specific 2 like 1)
- PRDX1 (peroxiredoxin 1)
- HSPE1 (heat shock protein family E (Hsp10) member 1)
- LSM11 (LSM11, U7 small nuclear RNA associated)
- SLC1A1 (solute carrier family 1 member 1)
- C15orf61 (chromosome 15 open reading frame 61)
- ELOVL6 (ELOVL fatty acid elongase 6)
- SNX21 (sorting nexin family member 21)
- NCOR1 (nuclear receptor corepressor 1)
- AMDHD1 (amidohydrolase domain containing 1)
- TFG (trafficking from ER to golgi regulator)
- POLE4 (DNA polymerase epsilon 4, accessory subunit)
- UROS (uroporphyrinogen III synthase)
- COX5A (cytochrome c oxidase subunit 5A)
- MRPL53 (mitochondrial ribosomal protein L53)
- LCORL (ligand dependent nuclear receptor corepressor like)
- ELK3 (ETS transcription factor ELK3)
- FBXO17 (F-box protein 17)
- HSD11B2 (hydroxysteroid 11-beta dehydrogenase 2)
- RNF185 (ring finger protein 185)
- SYNE4 (spectrin repeat containing nuclear envelope family member 4)
- TRIM29 (tripartite motif containing 29)
- MT1X (metallothionein 1X)
- GAS6 (growth arrest specific 6)
- KDM4D (lysine demethylase 4D)
- ATP7B (ATPase copper transporting beta)
- GLRX (glutaredoxin)
- FGFRL1 (fibroblast growth factor receptor like 1)
- RPP25 (ribonuclease P/MRP subunit p25)
- USP27X (ubiquitin specific peptidase 27 X-linked)
- KALRN (kalirin RhoGEF kinase)
- SPPL3 (signal peptide peptidase like 3)

Link: https://pubchem.ncbi.nlm.nih.gov/compound/45102612
